AA-24-SQ13_1uM
Homo sapiens, Harmonizome dataset NIBR DRUG-seq U2OS MoA Box Gene Expression Profiles

Dose=1uM, SR 2640, Leukotriene Antagonists targeting CYSLTR1 (Novartis, 128355)

Link: https://pubchem.ncbi.nlm.nih.gov/compound/128355
Set type: drug perturbation
Association: gene-drug perturbation associations by differential expression of gene following drug perturbation
Measurement: gene expression by RNA-seq

Increased expression (2):
VIM, CXCL8

Decreased expression (3):
- UBE2K (ubiquitin conjugating enzyme E2 K)
- IL7R (interleukin 7 receptor)
- ZMPSTE24 (zinc metallopeptidase STE24)
